# CRCGN015_HEPG2_48H:L14

Organism: Homo sapiens
Source: Harmonizome dataset Carcinogenome Chemical Perturbation Carcinogenicity Signatures
Set type: small molecule perturbation
Association: gene-small molecule perturbation associations by differential expression of gene following small molecule perturbation
Measurement: gene expression by L1000 assay

etodolac 33.27 um perturbation at 48 h in HEPG2 (Carcinogenome)

Decreased expression (1):
HSD17B10
